Doxorubicin-3 mg/kg in Saline-Rat-Liver-1d
Rattus norvegicus, Enrichr library DrugMatrix

Set type: genes differentially expressed in rat or human cells and tissues after a compound
Resource: https://ntp.niehs.nih.gov/drugmatrix/

Up-regulated or higher (293):
Cul3, Gsta2, Cisd1, Katnbl1, Larp4b, Rnls, Srd5a1, Vtn, Kdelr2, Cpt1a, Cand1, Nme3, Vegfa, Hif1a, Rrbp1, Sypl1, Rnasek, Gbe1, Havcr1, Sorbs1, Rpl23, Afg3l2, Jade1, Timm10, Acadl,
Abcb11, Nipsnap3a, Cyp51, Slco2b1, C9, Selenof, Cdc42, Cdc50a, Sub1, Prdx1, Lipc, Dpys, Ndufb10, Gmppa, Acaa2, Ndufb11, Hspa8, Itm2c, Pfdn2, Ccl6, Washc3, Eif4e, Yipf5, Churc1, Asgr1,
Stt3b, Snrpel1, Auh, Pitpnb, Nipsnap1, Trappc13, Cops9, Apcs, Fmo5, Cops4, Rab5if, Arl8b, Timm23, Ddc, Arf4, Ankrd13c, Ndufa3, Cyp2e1, Bri3, Mrps7, Mpnd, Sult2a1, Ndufa5, Gys2, Pck1,
Cp, Fabp7, Lsm5, Mtarc2, F10, Cdh17, Acsl4, Snx2, Rbm8a, Chmp5, Cdo1, Itpa, Chchd3, Diaph1, Vdac3, C4bpb, Mrpl43, Mrps12, Grhpr, Asic3, Mrps5, HIAT1, Ndufb5, Acox2, Rab6a,
Decr1, C2, Mrfap1, Icam1, Cnn3, Klf9, Tspan3, Pmpca, Slc30a9, Marchf6, Sdcbp, Wsb2, Osgin1, Pgap6, Rnf10, Reln, A2m, Minpp1, Vdac2, Urah, Adprs, Tprg1l, Atp5f1a, Commd8, Tomm22,
Cltc, G6pc1, Tsku, Rps20, Ubl3, Lgals8, Shmt2, Urod, Serpini2, Psme2, Hexa, RGD1564906, Pacc1, LOC685548, Plpbp, Pah, As3mt, Nme2, Ywhah, Abhd2, Ssr2, Depp1, Emc10, Kctd15, Itih4,
Secisbp2l, Ca3, Snx5, Fam98a, Tmem183a, B3GNT1, Ccl22, F5, Fabp1, Ghdc, C13h1orf115, Lamtor2, Arl2bp, Rbm17, Hdip1, Emc3, Vamp4, Tmed9, Mpc1, Cyp1a2, Txn1, Timm8a1, Shfl, Ugdh, Aasdhppt,
Rpl6, Cstb, Vps51, Osbp, Pemt, Msmo1, Tcp1, Furin, Tmed7, Fndc3a, Ddx42, Ei24, Plpp3, Tln2, Pdia5, Xylb, Fth1, Cr1l, Tspan12, Echdc2, Mbl1, Cpne8, Ugp2, Rnf128, Cope,
Bzw1, Ctsh, Ahcy, Fbxw5, Adtrp, Mrps30, Pabir1, Serpina3c, Hadh, Apoe, Slc10a1, Upb1, Abi1, Fcgrt, Gamt, Acp2, Ltap1, Erlin1, Xirp1, Unc50, Plpp5, Tfam, Selenow, Spp2, Atp6ap2,
Mgmt, Stard10, Dram2, Ccz1, Idi1, Gstm1, Rpl18, Prelid1, Rbis, Slc40a1, Tram1, Cpn1, Zfand6, Cyp7a1, Fads1, Atp6v0b, Tarbp2, Ak4, Fbxo9, Cib1, Hprt1, Anapc5, Myd88, Slc39a8, Pgcka1,
Plau, Alb, Use1, Tm9sf2, Adamts1, Rbbp7, Tsen34, Pgam1, Cyp2c6, Clu, Ddx50, Adh4, Srek1ip1, Thap3, Amacr, Tgoln2, Serpina10, Ivd, SULT1C1, Ammecr1l, Aldh3a2, Apoa5, Lypla2, Rps8, Hmgn1,
Pcbp1, Tnfrsf1a, Rbm25l1, Ctsf, Wbp2, Gucy1b2, Tusc3, Serpina3n, Maf, Alad, Enpep, Akr7a3, Nfib, Dcxr, Esd, Snw1, Dnajb9, Btbd1

Down-regulated or lower (307):
Abcc6, Abhd14b, Abtb2, Acaa1b, Acads, Acly, Acp3, Acsl1, Acta2, Adh1c, Adi1, Adipor2, Adora3, Adra2b, Agpat2, Agt, Agxt2, Akr1a1, Akr1d1, Ang, Apoa1, Apoa2, Apoc1, Aqp5, Arap1,
Arf5, Arhgef28, Atp5f1c, Atp5f1d, Atp5mc1, Atp5mc2, Atp5mc3, Atp5pb, Atp5po, Avpr1a, Azgp1, Baat, Bach1, Banf1, Bckdhb, Bsg, Btf3, C18h18orf32, C1qa, C3, C4bpa, C5l1, Calm2, Canx, Capn15,
Cavin3, Cd302, Cd63, Cd74, Ces1c, Cfi, Chst10, Ciao2a, Cideb, Clp1, Clpp, Clpx, Comt, Copb2, Cox5a, Cox7a2l, Cox7b, Cpb2, Cpd, Creg1, Crem, Crot, Csad, Csrp1, Cth,
Ctsc, Ctss, Cyb5a, Cycs, Cyp2a2, Cyp2c11, Cyp2c22, Cyp3a18, Cyp3a23-3a1, Cyp4f6, Dapk1, Ddx6, Dek, Dgat2, Dhrs1, Dhrs3, Dio1, Dmgdh, Dnajc3, Dnase1l3, Uox, Dpyd, Dusp2, Echs1, Eci3,
Eef1b2, Ehhadh, Eif2s1, Eif4a1, Ephx2, Erp29, Etfb, Faap24, Fah, Fahd2a, Fam120a, Fasn, Fbp1, Fcna, Fetub, Fgb, Fmo1, Fst, Ftcd, G0s2, Gc, Gck, Gckr, Gda, Gdi2,
Gjb1, Gldc, Glod5, Gls2, Glul, Gpalpp1, Gsta3, Gstt3, Haao, Hadhb, Hal, Hao2, Hikeshi, Hmga2, Hoga1, Hp, Hpn, Hrg, Hsd17b10, Hsd17b12, Hsd17b6, HSD3B, Hspb3, Iah1, Ibsp,
Inhbe, Insig2, Isca2, Khk, Pnp, Klkb1, Kynu, Lamtor1, Ldha, Ldhal1, Lman1, LOC120101643, Mag, Map2k5, Marveld1, Mat1a, Me1, Med1, Mgat3, Mgst1, Mif, Mmp2, Mrpl15, Mrpl28, Mrps23,
Mrps35, Msrb1, Mst1, Mtarc1, Mtch2, Napa, Ndufa10l1, Ndufaf8, Ndufb8, Nedd4, Nlgn2, Notch2, Nptxr, Nsdhl, Nt5e, Nubp1, Nudt4, Nupr1, Orm1, P4hb, Pdia3, Pdia4, Pecr, Peli1, Pfdn1,
Pfkfb1, Pgk1, Pgrmc1, Phb2, Pigr, Pkdcc, Pklr, Plg, Pmvk, Polg2, Polr2i, Popdc2, Ppp1r3c, Ppp4r3a, Prdx2, Proc, Prodh1, Prodh2, Prph, Psma5, Psmb3, Psmb4, Psmb7, Pts, Pxmp2,
Rab11a, Rarres2, Rbp1, Rdh16, Retsat, RGD1565157, Rida, Rnase4, Rpl10, Rpl10a, Rpl12, Rpl29, Rpl32, Rpl35a, Rpl39, Rps10, Rps11, Rps15, Rps17, Rps19, Rps3a, Rps6, Rpsa, RT1-Da, Samm50,
Sar1b, Sccpdh, Scn4a, Scp2, Sdf2l1, Sdhb, Sdhd, Sec22b, Selenbp1, Serpina3m, Serpind1, Sert1, Sgta, Sigmar1, Slc22a18, Slc22a7, Slc25a3, Slc27a2, Slc2a2, Slc37a4, Slpi, Smad5, Smpd1, Sparc, Srsf5,
Stac3, Stmp1, Sult1a1, Sumo3, Tacr1, Taldo1, Tars1, Tbca, Tmbim6, Tmed2, Tmem14c, Tmem176a, Tmem256, Tmem50a, Tnfaip1, Tpt1, Trap1, Tsc22d1, Tst, Tubb4b, Txnip, Ubl4a, Ugt2b15, Unc5a, Uqcrc2,
Uso1, Vkorc1, Vrk3, Wfdc2, Ybx1, Zfhx4, Znrf1
